Organism: Homo sapiens
Source: Harmonizome dataset DeepCoverMOA Drug Mechanisms of Action
Set type: drug perturbation
Association: gene-small molecule associations by differential expression of gene following small molecule perturbation
Measurement: protein expression by mass spectrometry

High expression (98):
PEX7, NIBAN1, UPP1, ALAS1, ZFP64, SLFN5, NRP1, GTPBP2, TMEM231, PCK2, RSL24D1, NTSR1, STC2, ELOVL6, JRKL, GPT2, GLRX2, PLEKHG1, PAQR7, PRELID3B, SLC7A11, ZNF672, RBCK1, SMIM26, TMEM39A,
IGFBP3, ARHGEF2, SESN2, SLC7A5, SBF2, FLNB, TUBE1, CELSR1, NT5E, PDCD4, PHLPP1, ITPRIPL2, SRCIN1, ASNS, PUS10, ENPP5, LYSMD2, SLC3A2, ARG2, SOX7, MICAL2, PSAT1, SLC7A1, HEXIM2, R3HDM4,
SLC38A9, AGPAT4, PYGB, SYNE3, TIPIN, SFT2D3, TAF1A, CEBPB, MT1X, SLC1A4, PDGFA, GRPEL2, MSRB2, LTBP3, SELENOH, KIAA1191, SNX19, PHGDH, GAS6, MOCOS, TRMT11, ITGA6, SMC1B, RPGR, ITGA3,
EREG, CLGN, CPLANE1, SDC4, SLC38A2, AHNAK2, IBTK, CDT1, PDSS1, TRPM7, FGFR4, PSPH, THAP1, C11orf68, ROBO3, CALB2, TMEM200A, SLC6A9, LAMA5, SLC38A1, AKNA, CTHRC1, ALG3

Low expression (99):
- PARP16 (poly(ADP-ribose) polymerase family member 16)
- ANKRD24 (ankyrin repeat domain 24)
- ABCA13 (ATP binding cassette subfamily A member 13)
- GAS2L3 (growth arrest specific 2 like 3)
- MXRA7 (matrix remodeling associated 7)
- LSM1 (LSM1 homolog, mRNA degradation associated)
- NSUN3 (NOP2/Sun RNA methyltransferase 3)
- RHOBTB3 (Rho related BTB domain containing 3)
- SYTL2 (synaptotagmin like 2)
- ZDHHC9 (zDHHC palmitoyltransferase 9)
- KDM5B (lysine demethylase 5B)
- METTL18 (methyltransferase 18, RPL3 N3(tau)-histidine)
- KLHL21 (kelch like family member 21)
- NKAP (NFKB activating protein)
- PTTG1 (PTTG1 regulator of sister chromatid separation, securin)
- TTPA (alpha tocopherol transfer protein)
- GPRASP2 (G protein-coupled receptor associated sorting protein 2)
- DLD (dihydrolipoamide dehydrogenase)
- ZCCHC17 (zinc finger CCHC-type containing 17)
- DUSP14 (dual specificity phosphatase 14)
- POLH (DNA polymerase eta)
- CYP2U1 (cytochrome P450 family 2 subfamily U member 1)
- ZBTB45 (zinc finger and BTB domain containing 45)
- GPATCH4 (G-patch domain containing 4 (gene/pseudogene))
- TMLHE (trimethyllysine hydroxylase, epsilon)
- CCNB1 (cyclin B1)
- ZBTB4 (zinc finger and BTB domain containing 4)
- CDCA3 (cell division cycle associated 3)
- SYBU (syntabulin)
- RCAN3 (regulator of calcineurin 3)
- PRR11 (proline rich 11)
- MOCS3 (molybdenum cofactor synthesis 3)
- ADCY10 (adenylate cyclase 10)
- PMM1 (phosphomannomutase 1)
- GPATCH3 (G-patch domain containing 3)
- MAGEA2 (MAGE family member A2)
- PCLAF (PCNA clamp associated factor)
- CLASP1 (cytoplasmic linker associated protein 1)
- LGALSL (galectin like)
- MRPL34 (mitochondrial ribosomal protein L34)
- CDK2AP1 (cyclin dependent kinase 2 associated protein 1)
- CBY1 (chibby 1, beta catenin antagonist)
- POLR1G (RNA polymerase I subunit G)
- TBC1D13 (TBC1 domain family member 13)
- TMEM263 (transmembrane protein 263)
- PIMREG (PICALM interacting mitotic regulator)
- KMT2B (lysine methyltransferase 2B)
- FAU (FAU ubiquitin like and ribosomal protein S30 fusion)
- FAN1 (FANCD2 and FANCI associated nuclease 1)
- GTSE1 (G2 and S-phase expressed 1)
- SKP2 (S-phase kinase associated protein 2)
- NIN (ninein)
- MRPL35 (mitochondrial ribosomal protein L35)
- SHCBP1 (SHC binding and spindle associated 1)
- HSH2D (hematopoietic SH2 domain containing)
- NACC2 (NACC family member 2)
- SLC7A6OS (solute carrier family 7 member 6 opposite strand)
- HMGN4 (high mobility group nucleosomal binding domain 4)
- TOM1 (target of myb1 membrane trafficking protein)
- FBXL3 (F-box and leucine rich repeat protein 3)
- C11orf98 (chromosome 11 open reading frame 98)
- P4HA1 (prolyl 4-hydroxylase subunit alpha 1)
- RFLNB (refilin B)
- S100A5 (S100 calcium binding protein A5)
- SMTN (smoothelin)
- IP6K2 (inositol hexakisphosphate kinase 2)
- KCTD5 (potassium channel tetramerization domain containing 5)
- NOL3 (nucleolar protein 3)
- RAD51AP1 (RAD51 associated protein 1)
- GINS2 (GINS complex subunit 2)
- CD58 (CD58 molecule)
- FBXL15 (F-box and leucine rich repeat protein 15)
- INCENP (inner centromere protein)
- PFKFB4 (6-phosphofructo-2-kinase/fructose-2,6-biphosphatase 4)
- TET1 (tet methylcytosine dioxygenase 1)
- SCD5 (stearoyl-CoA desaturase 5)
- PDLIM3 (PDZ and LIM domain 3)
- ADARB1 (adenosine deaminase RNA specific B1)
- SRSF11 (serine and arginine rich splicing factor 11)
- ZC3HAV1 (zinc finger CCCH-type containing, antiviral 1)
- PICK1 (protein interacting with PRKCA 1)
- KHK (ketohexokinase)
- CCNB2 (cyclin B2)
- THEMIS2 (thymocyte selection associated family member 2)
- ZNF444 (zinc finger protein 444)
- CERK (ceramide kinase)
- ENC1 (ectodermal-neural cortex 1)
- RBM15B (RNA binding motif protein 15B)
- FEM1C (fem-1 homolog C)
- PHLDA3 (pleckstrin homology like domain family A member 3)
- RFX7 (regulatory factor X7)
- RNASEL (ribonuclease L)
- ZC3H4 (zinc finger CCCH-type containing 4)
- EEPD1 (endonuclease/exonuclease/phosphatase family domain containing 1)
- SENP7 (SUMO specific peptidase 7)
- TNFRSF10D (TNF receptor superfamily member 10d)
- EPC1 (enhancer of polycomb 1)
- TMEM97 (transmembrane protein 97)
- MARCHF7 (membrane associated ring-CH-type finger 7)

Set: BX 471
Link: https://pubchem.ncbi.nlm.nih.gov/compound/512282
